# GSE149075_6_v_5_foxa2_mouse

Organism: Mus musculus (genes given as human orthologs)
Source: Harmonizome dataset RummaGEO Gene Perturbation Signatures
Set type: gene perturbation
Association: gene-gene perturbation associations by differential expression of genes across RNA-seq samples from NCBI GEO
Measurement: gene expression by RNA-seq

rna seq wt t09 liver age 8 12 weeks vs rna seq foxa2 ko t09 liver age 8 12 weeks (RummaGEO, )

Decreased expression (814):
A1BG, A4GALT, ABAT, ABCA1, ABCA5, ABCB7, ABCD4, ABCE1, ABCF3, ABCG2, ABCG5, ABCG8, ABHD12, ABHD18, ABR, ACADSB, ACP3, ACSM1, ACTA1, ACTR10, ACTR2, ADAM32, ADAM9, ADAMTSL3, ADCY7,
ADH5, ADORA1, ADRB3, AFG3L2, AGBL4, AGFG1, AGK, AGXT, AIFM1, AIFM3, AKR1B1, ALAS2, ALDH3B1, ALDOC, ALG10, ALG2, ALG5, ALKBH8, ALPL, ANAPC1, ANAPC4, ANG, ANKRD27, ANKRD52, ANO10,
AP2M1, AP2S1, AP3M1, APEX2, APH1B, APMAP, APOA1, APOB, APOO, APOOL, ARAF, ARF1, ARF3, ARFGAP1, ARFGAP2, ARFGEF1, ARFGEF2, ARFIP1, ARHGAP18, ARHGEF2, ARHGEF37, ARL2BP, ARPIN, ASGR2, ASH2L,
ASNS, ATG2B, ATOSA, ATP5F1A, ATP6V0A1, ATP6V1A, ATP7B, ATP8B1, ATR, ATXN10, AUP1, B4GALNT1, BABAM1, BARHL1, BCAP29, BCL6B, BDH1, BLNK, BLOC1S3, BLVRA, BPNT2, BRCC3, BRWD3, BSG, BYSL,
BZW2, C11orf24, C11orf58, C1orf116, C1QB, C1QBP, C20orf144, C4orf51, C5, C6, C8B, CA1, CACUL1, CADM4, CAMK1, CAMK2B, CAMTA2, CANT1, CAPN11, CAPN2, CAPN8, CAPZB, CARM1, CBR4, CCDC146,
CCDC28B, CCDC30, CCL25, CCNB2, CCNE2, CCT8, CCZ1, CD4, CDC34, CDC37, CDH10, CDIP1, CDK6, CDV3, CEACAM16, CELA2A, CELF2, CFAP46, CFAP69, CFI, CFLAR, CHAF1B, CHD1L, CHD4, CHD7,
CHIC1, CHN2, CHRNA5, CLDN2, CLU, CNGB3, CNOT6, COL18A1, COLGALT2, COQ7, COX15, CP, CPA6, CPB2, CPLANE1, CPM, CPOX, CRYBB3, CSNK1A1, CTNNBL1, CTNND2, CTSL, CTSZ, CTTN, CUL5,
CXCR2, CYCS, CYP20A1, CYP27A1, CYP2U1, CYP7B1, DAB1, DAGLB, DAP, DAP3, DCAF12, DCHS2, DCT, DCTN6, DCUN1D3, DCUN1D4, DCUN1D5, DDX1, DDX50, DDX56, DENND10, DEPDC1, DHDDS, DHRS1, DHX32,
DHX33, DIAPH2, DIP2C, DIS3L2, DNAH11, DNAI1, DNAJC17, DNAJC21, DNAJC25, DNAJC4, DNTT, DOP1A, DPAGT1, DPY19L3, DRG2, DSPP, DTWD1, DYNC2LI1, EFCAB8, EFHD2, EFTUD2, EIF2AK3, EIF2AK4, EIF2D, EIF2S2,
EIF3A, EIF3J, EIF3L, EIF4A1, EIF4E2, EIF5A, ELAC2, ELF5, ELL2, ELP3, ENHO, ENO3, ENTPD2, EPAS1, EPB41, EPB41L4B, EPPK1, EPS8L2, ERBB4, ERCC3, ERMP1, ERO1A, ETNK2, EVL, EXOSC9,
F2RL3, F7, F9, FABP2, FAF2, FAM110B, FAM117B, FAM120A, FAM20A, FAM222A, FBXO36, FER, FERMT3, FGF23, FHAD1, FICD, FKTN, FMO5, FN1, FNDC3A, FOXA2, FOXN2, FPGS, FTL, FZD3,
G3BP1, GABRB1, GALNS, GALNT10, GALNT11, GALNT4, GAS7, GATB, GCNT3, GET4, GFM1, GINM1, GLDC, GLMP, GLUL, GNA12, GNAQ, GNPAT, GNPTG, GNRH1, GNS, GOLGA7, GOLM2, GOT2, GPATCH4,
GPD2, GPHRA, GPLD1, GPR155, GPR39, GPX6, GRAMD1C, GREB1, GRPEL1, GRWD1, GSPT1, GUCY2F, H1-5, HABP2, HACD2, HAO1, HAPLN1, HARS1, HAUS2, HEATR1, HELZ, HGFAC, HGSNAT, HINFP, HLCS,
HNRNPA1, HNRNPAB, HOGA1, HP, HPX, HS1BP3, HSD17B6, HSF2, HSPA9, HTATIP2, HTR3B, HTRA4, IDH3B, IFI30, IGSF11, IKBKB, IKBKE, IL12RB1, IL33R, INCA1, INPP5F, INSC, IPO4, IQGAP2, IQSEC2,
ITFG1, ITGB5, JCAD, KAT14, KCNK10, KCNN2, KDELR2, KDF1, KDM4C, KHDRBS1, KIAA1958, KIF13A, KLF3, KLHDC10, KLHL28, KMT5A, KREMEN1, LAMP1, LAMP2, LATS1, LCORL, LDHD, LIG3, LIMK1, LONP2,
LRBA, LRP5, LRPAP1, LRPPRC, LRRC59, LRRC8D, LRRK1, LRTM2, LTAP1, LTBR, LTC4S, LYN, LYPD1, LYPLAL1, LYST, MAB21L3, MACF1, MAG, MAN1B1, MAP2K1, MAP3K7, MAPK6, MARK3, MASP1, MBD5,
MBOAT1, MBTPS2, MCRIP1, MDN1, ME3, MED7, METAP1, METAP1D, METTL1, MFSD1, MFSD8, MGAT5, MICU2, MIER2, MIPEP, MIPOL1, MLH1, MME, MMUT, MNMIP1, MORC3, MOXD1, MPND, MPP1, MPZL2,
MPZL3, MROH7, MRPL17, MRPL23, MRPL46, MRPS18B, MRPS34, MRPS9, MRRF, MS4A8, MSRB2, MSTO1, MTA1, MTA3, MTDH, MTFMT, MTHFSD, MTNR1A, MTX1, MYBPC2, MYLK, MYO1B, MYOM3, NAA15, NABP1,
NABP2, NADSYN1, NAGLU, NAP1L4, NCOA4, NDFIP2, NDUFA10, NDUFA8, NDUFC1, NEDD8, NEK6, NF1, NFAM1, NFASC, NFATC4, NHLRC3, NIM1K, NKX2-6, NLN, NME6, NMNAT3, NMT1, NOCT, NOLC1, NOP56,
NOP58, NOP9, NOSTRIN, NPHP1, NPRL3, NSD2, NSMCE1, NSUN3, NT5C, NT5C3B, NT5DC3, NUBP1, NUCLEOLIN, NUDCD3, NUDT18, NUP210, OCSTAMP, OGFOD1, OMD, OR51A7, OS9, OSBP, OSTN, P2RX3, P4HB,
PA2G4, PACSIN2, PAG1, PARL, PARVG, PBX3, PCDH17, PCYOX1L, PDCL3, PDHX, PDZRN3, PEPD, PEX11G, PFDN4, PFKFB1, PFKFB2, PFN2, PGAM1, PGAP2, PHKB, PHYH, PI16, PI4KB, PID1, PIGO,
PIGT, PIK3AP1, PIK3R3, PIWIL2, PJA2, PLA1A, PLAA, PLBD1, PLEKHB2, PLEKHH1, PLEKHJ1, PLEKHN1, PLG, PLS1, POMGNT1, PPHLN1, PPIB, PPIG, PPIP5K2, PPM1M, PPP1R12B, PPP1R14B, PPP1R7, PPP1R9A, PPP2R1A,
PPP4R3A, PRDX4, PREB, PRELID3B, PREX1, PRKAR1B, PRKCH, PRKDC, PRMT3, PRMT7, PROS1, PSMA1, PSMF1, PTCD3, PTP4A3, PURB, PUS10, PUS7, QRSL1, R3HCC1, RAB1A, RAB39B, RAB3GAP2, RAB4A, RANBP2,
RAP1GAP, RAPGEF1, RBCK1, RBIS, RBKS, RBM26, RC3H2, RCAN2, RCBTB1, RELCH, RFT1, RFTN1, RGP1, RHOBTB3, RINT1, RIOK3, RIOX2, RNASE4, RNF11, RNF187, RNFT1, RPL29, RPL3, RPL4, RPP25,
RPS6KB2, RRAGA, RRP12, RSAD2, RTN4IP1, SACK1A, SACK1F, SACM1L, SAPCD1, SCAMP1, SCARA5, SCFD1, SCLY, SCP2, SCRN2, SDR39U1, SEC11C, SEC61A1, SELENOS, SENP5, SERBP1, SERINC1, SERINC2, SERPINB13, SERPINF2,
SETD4, SF3B3, SGPP2, SGSM3, SH3BP5, SH3RF1, SHB, SHLD2, SIAH2, SIL1, SIPA1L1, SIPA1L3, SIRAL2, SKIL, SLAMF6, SLC1A4, SLC1A5, SLC20A2, SLC22A4, SLC23A2, SLC25A12, SLC25A23, SLC25A3, SLC25A40, SLC26A1,
SLC26A4, SLC35E3, SLC35H1, SLC38A10, SLC39A11, SLC39A4, SLC44A1, SLC46A3, SLC48A1, SLC51A, SLC67A1, SLC9A8, SLCO3A1, SMARCAD1, SMIM14, SMO, SNAPC4, SNRPN, SNX8, SOCS6, SOST, SPA17, SPATS2, SPEG, SPRING1,
SPTLC2, SRI, SRP72, SRPRB, SRSF2, SRXN1, SSR1, SSR2, SSR4, ST7L, STEAP3, STIMATE, STRBP, STRN, STT3A, SUB1, SULT1B1, SUSD4, SYNE1, SYNGR4, SYT1, TAOK1, TARBP2, TASP1, TBCK,
TCAIM, TCERG1, TCTN3, TDG, TENM3, TENT5A, TERF1, TERT, TFB1M, TFDP1, TFF3, TGFA, TGM2, THNSL2, THOC1, THOC5, TIGAR, TM9SF1, TM9SF3, TM9SF4, TMC7, TMED2, TMED7, TMEFF2, TMEM176A,
TMEM176B, TMEM184C, TMEM271, TMEM41B, TMEM63A, TMEM63B, TNFSF12, TNPO2, TNS4, TOMM20, TOMM70, TP53INP2, TPK1, TPM3, TPMT, TPP2, TPST1, TPST2, TRA2B, TRAPPC6A, TRH, TRIP12, TRMT6, TRUB2, TSFM,
TSKU, TSLIG1, TSNAX, TSPAN33, TSPAN9, TSPYL2, TTC13, TTC39B, TUBAL3, TXNDC5, UBAC2, UBAP2, UBE2J1, UBE2U, UBE3B, UBIAD1, UBXN4, UBXN8, UFL1, UFM1, UGDH, UMPS, USP45, USP46, USP5,
UTP20, UTP4, VKORC1, VPREB3, VPS13B, VPS13D, VPS37C, VPS53, VTCN1, VWA8, WASHC2C, WDR12, WDR43, WDR89, WDR93, WIF1, XPA, XPNPEP1, YBX3, YME1L1, YRDC, ZBTB34, ZBTB37, ZC3H15, ZDHHC21,
ZDHHC3, ZDHHC4, ZDHHC6, ZHX1, ZKSCAN7, ZMYM4, ZNF148, ZNF236, ZNF280B, ZNF324, ZNF414, ZNF445, ZNF582, ZNF618

Study: GSE149075
Link: https://rummageo.com/term-search?q=GSE149075
